Experiment: GTF2B
Organism: Homo sapiens
Source: ChEA3 benchmark signatures
Content: genes that change after knockdown of a transcription factor in a lymphoblastoid line

Genes (600):
A4GALT, AARS1, ABCA3, ABCA6, ABHD15, ABHD6, ACADVL, ACBD3, ACER3, ACTA2, ADGRG5, ADI1, ADNP, ADORA2B, AGMAT, AHCTF1, AIP, AK2, AKTIP, ALDH4A1, ANKDD1A, ANKRD12, ANKRD22, ANKRD37, ANXA11,
AP1B1, APOBR, APOL3, APP, APPL2, ARFGEF2, ARHGAP23, ARHGEF18, ARID2, ARIH1, ARMC5, ARRDC1-AS1, ARSA, ASB1, ASB2, ASF1A, ASL, ASS1, ATF1, ATP11C, ATP1B1, ATP5PF, ATP6AP2, ATP6V0A1, ATP8B4,
B4GALT4, B9D1, BAIAP2L1, BBS7, BCAR3, BCAS4, BCKDK, BCL2L12, BEX5, BHLHE40, BICRA, BIRC3, BPHL, BTN2A2, BTN3A2, BZW1, C10orf88, C19orf12, CACNA1S, CALCOCO1, CALCRL, CAMK1, CAPRIN2, CASK, CAST,
CAV1, CAVIN1, CAVIN2, CBFA2T3, CCDC106, CCDC134, CCDC24, CCL22, CCNI2, CCR7, CCT5, CD151, CD163L1, CD1C, CD1D, CD68, CD69, CDH15, CDIN1, CDK5RAP1, CDK5RAP2, CDK5RAP3, CDKAL1, CDKN2AIP, CDR2,
CENPW, CEP170, CHPT1, CHSY1, CHSY3, CLCN3, CLDN12, CLEC16A, CLK1, CLPP, CMBL, CNMD, COL5A1, COMMD10, COMMD3, COPRS, COX10, CPEB2, CREBZF, CRIPAK, CRTC2, CSNK1G2, CSTF2, CTC1, CTDSPL,
CUL5, CYC1, CYP2J2, DCP1B, DCP2, DDX56, DECR2, DENND3, DENR, DGCR6, DHODH, DHX32, DHX40, DMXL2, DNAJA4, DNAJC27, DOCK6, DPH2, DPH3, DUSP3, DUSP4, E2F2, EID1, EIF2S2, EIF4EBP1,
ELK1, ELOB, ELOVL6, EMC9, ENPP2, ENTHD1, ENTPD5, EPM2AIP1, EPN1, EPSTI1, ERI1, ERRFI1, FADS1, FAF2, FAM218A, FAM221A, FAM241A, FBXO5, FCRL2, FERMT2, FEZ1, FEZ2, FFAR2, FHIP1B, FHL2,
FILIP1, FKBP15, FKBP1A, FSCN1, FUT8, G3BP1, GADD45B, GAK, GALC, GAMT, GDE1, GGACT, GLCE, GLDC, GLUD1, GMIP, GNPDA1, GNS, GOLGA1, GPER1, GPNMB, GPR146, GPR18, GPRC5B, GPX7,
GRM8, GSTZ1, GTF2B, GTF2H3, GTF3C1, GTPBP4, GZMB, H2AC8, H2BC12, H3C7, HADHB, HARS2, HAUS2, HBP1, HECTD1, HEMK2, HERC3, HERC6, HERPUD1, HIBCH, HK1, HK2, HLA-J, HMBS, HMGN2,
HMOX1, HNRNPF, HS3ST1, HSBP1, HSF1, HSPA1A, HSPA4, HSPA4L, HSPH1, HYAL3, HYCC2, IDI2, IFI27, IFI44L, IFITM3, IFNA2, IFNA21, IGF1R, IL1B, IL23R, IL27RA, IL32, IL4I1, INHBE, INO80D,
INPP1, INSIG2, INTS11, IRX6, ISL2, ITIH1, JAK2, JUP, KATNB1, KDELR2, KDM4A-AS1, KIAA0586, KIAA0930, KLHDC8B, KPNA5, LGALS8, LHPP, LINC00273, LINC00339, LIPT1, LMAN2, LOC100130449, LOC100133315, LOC100506548, LOXL3,
LPAR5, LRRC41, LRRC49, LRRC61, LSR, LTA, LYAR, LYLDT1, LYPD6B, MAF1, MAGED2, MAK, MAML2, MAP3K2, MAP7D3, MAPKAP1, MAPKAPK3, MAPRE2, MCPH1, MDC1, ME2, MED16, MED19, MEGF9, MERTK,
MFSD6, MGAT1, MGAT3, MGRN1, MIR155HG, MIR1909, MIR450A1, MKNK2, MOB3A, MREG, MRPL47, MRPS14, MRPS6, MSRB1, MSTO1, MTHFD2L, MTMR2, MTTP, MUC12, MXD1, MYC, MYD88, MYLIP, NAGPA, NANOS3,
NCALD, NCK1, NDST1, NDUFB1, NDUFS3, NEFH, NEK6, NETO1, NEUROG2, NIM1K, NIPAL3, NMRAL1, NSMAF, NSMCE3, NT5DC3, NTPCR, OAS2, OSCP1, OSER1, OTUD5, P3H4, PADI4, PAFAH2, PAIP1, PAQR4,
PARP10, PARP16, PBX4, PCDH18, PCMTD2, PDE4B, PDE4D, PDLIM5, PDP1, PEX11A, PFKFB3, PFKFB4, PGK1, PGM2, PGRMC2, PHF1, PHF12, PHF13, PHF20, PHGDH, PIGA, PIGL, PIK3C2A, PINK1, PKM,
PLD1, PLIN2, PLLP, PLOD1, PLP2, PMEL, PNKP, POFUT4, POGLUT1, PPID, PPOX, PPP1R13B, PPP1R14B, PPP3CA, PPT2, PRKX, PRRC1, PRRC2B, PRSS45P, PSD4, PSIP1, PSMG1, PSRC1, PSTPIP1, PTGS2,
PTK2, PTRH2, PVT1, PWP2, RAB13, RAB22A, RAB23, RAB33A, RAB38, RAB3IP, RAB8B, RAB9B, RALGDS, RARA, RASSF4, RASSF7, RAVER1, RBP5, RBPMS2, RECQL5, REPIN1, REPS1, RERE, RFNG, RGS16,
RGS2, RHBDF2, RHOT2, RING1, RMND1, RNASE6, RNF114, RNFT1, RPF2, RPL32, RPL8, RPL9, RPS12, RPS15, RPS6KB1, RRP7A, RXRA, S100A10, S1PR1, SCIN, SCYL3, SENP5, SEPHS2, SERINC3, SERPINB1,
SERPINB9P1, SFT2D3, SFXN3, SH3BP1, SH3PXD2A, SHKBP1, SHMT2, SIGMAR1, SIT1, SKI, SLAIN2, SLAMF7, SLC16A3, SLC25A28, SLC25A42, SLC30A3, SLC35F3, SLC39A10, SLC41A3, SLC5A10, SLC8A3, SMARCAD1, SMDT1, SMIM1, SMPD2,
SMYD4, SNORA33, SNUPN, SNX22, SNX25, SPATA18, SPC25, SPPL2A, SPRYD3, SQSTM1, SRRD, SRSF3, ST3GAL3, STX18, STX2, SUPT4H1, SURF2, SUSD6, SVBP, SZRD1, TANGO6, TAPBP, TASL, TBC1D10B, TBC1D10C,
TBC1D15, TCEANC2, TCHP, TCN2, TESK2, TFDP2, TGFBR2, TGS1, THBS3, TIMM23, TIMMDC1, TLE6, TLR4, TMEM119, TMEM120A, TMEM150A, TMEM245, TMEM273, TNFRSF11B, TNFRSF13C, TNFSF13B, TNIP1, TNK2, TOB1, TOP2B,
TOR2A, TP53TG1, TPCN2, TPGS2, TRABD, TRABD2A, TRAPPC2, TRAPPC9, TRMT2A, TRUB2, TSPAN17, TTI1, TUBD1, TUFM, TUT4, TXK, UBA52, UBE2NL, UBE4B, UBL4A, UBR5, UBXN1, USP1, USP15, VAT1,
VCPKMT, VLDLR, VNN2, VPS25, VPS37D, VWCE, WDR90, WDSUB1, WWC3, XPC, XPO1, XRN2, YIPF2, YPEL3, YTHDC2, ZBTB46, ZC3HAV1L, ZEB2, ZFHX3, ZFPM1, ZHX2, ZMAT3, ZMIZ2, ZNF197, ZNF2,
ZNF202, ZNF213, ZNF230, ZNF232, ZNF282, ZNF296, ZNF324, ZNF350, ZNF416, ZNF438, ZNF444, ZNF512B, ZNF552, ZNF649, ZNF653, ZNF672, ZNF676, ZNF679, ZNF691, ZNF740, ZNF77, ZNF784, ZNF789, ZNF80, ZNF805
